Gene list: LJP005 A549 24H-SAR-245408-10
Species: Homo sapiens
Database: Enrichr library LINCS L1000 Chem Pert
Set type: genes differentially expressed after treatment with a drug or compound
Resource: https://clue.io/

Up-regulated or higher (86):
AKAP12 ALDH2 AMIGO2 AP1S2 APBB2 ARHGEF2 ASNS ATF3 CAPN2 CAPRIN2 CARS1 CCN1 CCNB1IP1 CD55 CEBPG CHAC1 CHRDL1 CTH CXCL2 DCLK1 DDX10 DHDDS DUSP1 DUSP5 EGFR
EZR FHL2 FOLR1 FOSB FOSL1 GADD45A GOLGA8B HBEGF HNRNPH1 HSPA13 IARS1 IFI27 ITGA6 JAG1 JUN KLF2 KLF4 KLF6 MAFF MAP1B MARS1 MEF2C MEG3 MICAL2 MOCOS
NCAM1 NFIL3 PCK2 PDGFA PGLS PHGDH PHLDA1 PLAAT3 PMAIP1 PSAT1 RAB11FIP2 RAB2A RBKS RHOB SAT1 SERPINE1 SHMT2 SLC1A4 SLC38A1 SLC7A11 SNHG32 SRPX STC2 STEAP3 TIPARP
TMEM268 TNC TNFRSF12A TNFRSF21 TRIB3 TRIM8 TSC22D3 TUBB2A VEGFA YARS1 ZNF91

Down-regulated or lower (78):
- CCNF (cyclin F)
- NUSAP1 (nucleolar and spindle associated protein 1)
- KRT5 (keratin 5)
- TPD52L1 (TPD52 like 1)
- FEN1 (flap structure-specific endonuclease 1)
- RFC5 (replication factor C subunit 5)
- HMGCS1 (3-hydroxy-3-methylglutaryl-CoA synthase 1)
- TGM2 (transglutaminase 2)
- BAG3 (BAG cochaperone 3)
- SKP2 (S-phase kinase associated protein 2)
- RRM2 (ribonucleotide reductase regulatory subunit M2)
- CRABP2 (cellular retinoic acid binding protein 2)
- PEG10 (paternally expressed 10)
- CCND3 (cyclin D3)
- HSPA2 (heat shock protein family A (Hsp70) member 2)
- MDK (midkine)
- CDC25A (cell division cycle 25A)
- ID3 (inhibitor of DNA binding 3)
- SLPI (secretory leukocyte peptidase inhibitor)
- HMMR (hyaluronan mediated motility receptor)
- GTSE1 (G2 and S-phase expressed 1)
- ACAT2 (acetyl-CoA acetyltransferase 2)
- SPARC (secreted protein acidic and cysteine rich)
- GPX3 (glutathione peroxidase 3)
- SEMA3C (semaphorin 3C)
- ID1 (inhibitor of DNA binding 1)
- HSPA1A (heat shock protein family A (Hsp70) member 1A)
- UBE2C (ubiquitin conjugating enzyme E2 C)
- ASPM (assembly factor for spindle microtubules)
- CDK1 (cyclin dependent kinase 1)
- YKT6 (YKT6 vesicular SNARE protein)
- ATAD2 (ATPase family AAA domain containing 2)
- APOBEC3B (apolipoprotein B mRNA editing enzyme catalytic subunit 3B)
- CTSZ (cathepsin Z)
- DLGAP5 (DLG associated protein 5)
- GINS2 (GINS complex subunit 2)
- ADD3 (adducin 3)
- TACC3 (transforming acidic coiled-coil containing protein 3)
- PLK1 (polo like kinase 1)
- MCM5 (minichromosome maintenance complex component 5)
- SLC25A1 (solute carrier family 25 member 1)
- STMN1 (stathmin 1)
- ORC1 (origin recognition complex subunit 1)
- LMNB1 (lamin B1)
- CDH3 (cadherin 3)
- CALM3 (calmodulin 3)
- MCAM (melanoma cell adhesion molecule)
- MCM4 (minichromosome maintenance complex component 4)
- ITPKB (inositol-trisphosphate 3-kinase B)
- AURKA (aurora kinase A)
- IDI1 (isopentenyl-diphosphate delta isomerase 1)
- TIMP3 (TIMP metallopeptidase inhibitor 3)
- EMP2 (epithelial membrane protein 2)
- PCLAF (PCNA clamp associated factor)
- S100A9 (S100 calcium binding protein A9)
- MARCKSL1 (MARCKS like 1)
- GMNN (geminin DNA replication inhibitor)
- PRAME (PRAME nuclear receptor transcriptional regulator)
- TMEM97 (transmembrane protein 97)
- OIP5 (Opa interacting protein 5)
- GSN (gelsolin)
- HSPA8 (heat shock protein family A (Hsp70) member 8)
- CDCA3 (cell division cycle associated 3)
- TRIP13 (thyroid hormone receptor interactor 13)
- KIF20A (kinesin family member 20A)
- CDC25B (cell division cycle 25B)
- TK1 (thymidine kinase 1)
- AURKB (aurora kinase B)
- CENPN (centromere protein N)
- CDKN3 (cyclin dependent kinase inhibitor 3)
- MYBL2 (MYB proto-oncogene like 2)
- CCNA2 (cyclin A2)
- KIF11 (kinesin family member 11)
- BIRC5 (baculoviral IAP repeat containing 5)
- GINS1 (GINS complex subunit 1)
- CCNB2 (cyclin B2)
- PCOLCE (procollagen C-endopeptidase enhancer)
- CTSV (cathepsin V)
